metamizole sodium-3929
Homo sapiens, Enrichr library Old CMAP

Set type: genes differentially expressed after treatment with a drug or compound
Resource: http://www.broadinstitute.org/cmap/

Up-regulated or higher (100):
- ABCC8 (ATP binding cassette subfamily C member 8)
- MBD2 (methyl-CpG binding domain protein 2)
- SYNGR4 (synaptogyrin 4)
- INPP5J (inositol polyphosphate-5-phosphatase J)
- CA9 (carbonic anhydrase 9)
- LOC100287927
- MAG (myelin associated glycoprotein)
- ADAM8 (ADAM metallopeptidase domain 8)
- CADM3 (cell adhesion molecule 3)
- FOLR2 (folate receptor beta)
- MTSS2 (MTSS I-BAR domain containing 2)
- THAP3 (THAP domain containing 3)
- CD6 (CD6 molecule)
- PKNOX2 (PBX/knotted 1 homeobox 2)
- ZNF236 (zinc finger protein 236)
- GGA1 (golgi associated, gamma adaptin ear containing, ARF binding protein 1)
- RECQL5 (RecQ like helicase 5)
- ONECUT2 (one cut homeobox 2)
- ARHGEF38 (Rho guanine nucleotide exchange factor 38)
- HUWE1 (HECT, UBA and WWE domain containing E3 ubiquitin protein ligase 1)
- DEPDC5 (DEP domain containing 5, GATOR1 subcomplex subunit)
- PDZK1IP1 (PDZK1 interacting protein 1)
- NIBAN1 (niban apoptosis regulator 1)
- MADCAM1 (mucosal vascular addressin cell adhesion molecule 1)
- THY1 (Thy-1 cell surface antigen)
- RORC (RAR related orphan receptor C)
- AGO4 (argonaute RISC component 4)
- DLK2 (delta like non-canonical Notch ligand 2)
- F2RL2 (coagulation factor II thrombin receptor like 2)
- C3 (complement C3)
- RPL23AP53 (ribosomal protein L23a pseudogene 53)
- OR10J1 (olfactory receptor family 10 subfamily J member 1)
- FGF5 (fibroblast growth factor 5)
- LRRC37BP1 (leucine rich repeat containing 37B pseudogene 1)
- RPS4Y1 (ribosomal protein S4 Y-linked 1)
- CBX2 (chromobox 2)
- ADCY9 (adenylate cyclase 9)
- ELN (elastin)
- CD70 (CD70 molecule)
- SKAP1 (src kinase associated phosphoprotein 1)
- TM4SF1 (transmembrane 4 L six family member 1)
- HHAT (hedgehog acyltransferase)
- SLC24A1 (solute carrier family 24 member 1)
- S100A7 (S100 calcium binding protein A7)
- SH2D2A (SH2 domain containing 2A)
- RETN (resistin)
- SLC66A3 (solute carrier family 66 member 3)
- C1QTNF1 (C1q and TNF related 1)
- FAIM2 (Fas apoptotic inhibitory molecule 2)
- UGT2B28 (UDP glucuronosyltransferase family 2 member B28)
- ARHGAP4 (Rho GTPase activating protein 4)
- LYVE1 (lymphatic vessel endothelial hyaluronan receptor 1)
- P3H2 (prolyl 3-hydroxylase 2)
- KCNC1 (potassium voltage-gated channel subfamily C member 1)
- STAT4 (signal transducer and activator of transcription 4)
- LOC100128640
- PVT1 (Pvt1 oncogene)
- PPP2R5B (protein phosphatase 2 regulatory subunit B'beta)
- USP29 (ubiquitin specific peptidase 29)
- CLEC1A (C-type lectin domain family 1 member A)
- MAGEA5P (MAGE family member A5, pseudogene)
- STUM (stum, mechanosensory transduction mediator homolog)
- LENEP (lens epithelial protein)
- CHRNB3 (cholinergic receptor nicotinic beta 3 subunit)
- PLD1 (phospholipase D1)
- CRYGC (crystallin gamma C)
- GALR2 (galanin receptor 2)
- SAFB (scaffold attachment factor B)
- TDRD12 (tudor domain containing 12)
- SLC30A3 (solute carrier family 30 member 3)
- F13A1 (coagulation factor XIII A chain)
- ARTN (artemin)
- NCKIPSD (NCK interacting protein with SH3 domain)
- DNASE1L2 (deoxyribonuclease 1 like 2)
- NEDD4L (NEDD4 like E3 ubiquitin protein ligase)
- NYNRIN (NYN domain and retroviral integrase containing)
- BTN2A2 (butyrophilin subfamily 2 member A2)
- NOL12 (nucleolar protein 12)
- FGF2 (fibroblast growth factor 2)
- LY86 (lymphocyte antigen 86)
- HOXA11 (homeobox A11)
- AGMAT (agmatinase (putative))
- DPF3 (double PHD fingers 3)
- FRMD8 (FERM domain containing 8)
- PDZD2 (PDZ domain containing 2)
- HOXA1 (homeobox A1)
- CCT8L2 (chaperonin containing TCP1 subunit 8 like 2)
- DCTN2 (dynactin subunit 2)
- C4BPA (complement component 4 binding protein alpha)
- MUC5AC (mucin 5AC, oligomeric mucus/gel-forming)
- WNT16 (Wnt family member 16)
- MORN1 (MORN repeat containing 1)
- SIRPA (signal regulatory protein alpha)
- UCP1 (uncoupling protein 1)
- VCAN (versican)
- PPP1R37 (protein phosphatase 1 regulatory subunit 37)
- MNMIP1 (manchette microtubule inner protein 1)
- IDI2-AS1 (IDI2 antisense RNA 1)
- FGF16 (fibroblast growth factor 16)
- PPARG (peroxisome proliferator activated receptor gamma)

Down-regulated or lower (100):
NME5, LOC100288941, TM4SF4, CFHR4, TRAIP, EPHX2, AP1S1, CAMK1, LOC150759, AHSP, ZNF442, TRPM4, GLB1L, FBXO31, INF2, RNF39, F9, CHST11, SPRY1, RPA4, TMEM8B, RHPN1-AS1, CDK3, ZNF41, TAOK1,
B3GNT3, CLIP4, ZNF532, SERPINI1, CPA4, TTLL1, POLL, ABCA7, RCAN3, HIRA, SLC35C1, LINC03124, IFT54, DNMT3A, WDR91, ZNF639, YY2, BTF3P12, ADAMTS13, FRMD1, KCNN1, KREMEN2, C8orf44, NPY, XYLT2,
ROM1, OLFML2A, SAG, CAPN5, CD3D, SPINK1, CARTPT, C14orf93, CORT, KIAA0319L, CDKAL1, PYHIN1, CA5BP1, ABHD17B, ZNF552, ZNF204P, LMTK2, LOC100289563, FAM120C, CDON, IFI6, RAB3IL1, ABCB8, TMLHE, TNKS2,
DLL3, RAD54L2, CYP17A1, PCDHB3, KLHL25, ARID3B, SEMA6D, CNTFR, ETV6, ACSBG2, MTA2, TGFBR1, VIM, DAGLA, IFNA17, VCPIP1, OR7E156P, DOCK1, TMCC2, FAM110B, HSPA1L, CILP, LOC171220, GAST, PIGQ
